Organism: Mus musculus
Source: Enrichr library RNAseq Automatic GEO Signatures Mouse
Set type: genes differentially expressed between conditions of a GEO RNA-seq study

Up-regulated or higher (250):
A930004D18Rik, AB124611, Abcd1, Acot11, Acox3, Adap1, Add3, Adgre1, Aldoc, Alox5ap, Anxa2, Anxa5, Aoah, Ap1s2, Apobr, App, Arap1, Arhgap26, Arhgap31, Arhgap45, Arhgap9, Arhgdib, Arid3a, Arpc1b, Arpc2,
Arpc5, Asah1, Atp2b1, Atp6v0b, Atp6v1b2, Atrnl1, B3gnt8, C130050O18Rik, Capg, Capza2, Cbl, Cd300a, Cd300ld, Cd44, Cd68, Cd84, Cebpd, Cfp, Clec4a3, Cmtm6, Coro7, Cotl1, Cracr2b, Crip1, Csf2ra,
Cst3, Cstb, Ctsc, Ctss, Ctsz, Cxcr4, Cyba, Cybb, Cyfip1, Cyrib, Degs1, Dglucy, Dhrs3, Edem1, Eeig2, Elmo2, Emp3, Erlin1, Esyt1, Evi2a, Evi2b, F10, Fam234a, Fcer1g, Fcgr2b,
Fgd3, Fnbp1, Fnip1, Fosl2, Fxyd5, Galns, Galnt9, Gdpd3, Ggh, Glmp, Gltp, Glud1, Gm10693, Gm15280, Gm15931, Gm2a, Gmip, Gnaq, Gpr141, Grn, Gstm1, Gsr, H2-DMa, Hcls1, Hexb,
Hoxa2, Hoxa3, Hoxa7, Hoxa9, Hp, Hpcal1, Hps3, Hsd17b11, Icosl, Idh1, Ifi30, Il10rb, Inpp4a, Inppl1, Iqgap1, Irf5, Itgam, Itgb2, Itgb7, Itm2b, Itpripl2, Kctd20, Kif1b, Klf6, Klra2,
Lamp1, Lamp2, Lamtor4, Lcp2, Lgals3, Lilrb4a, Litaf, Lrch4, Lrrc25, Lrrfip1, Ltbr, Lyn, Lyz2, Man2b1, Map3k3, Mapkapk2, Mcub, Mospd2, Ms4a6d, Msn, Msrb1, Mag, Psap, Mtmr6, Myadm,
Myo5a, Naip2, Naip5, Naip6, Ncf2, Nckap1l, Neu1, Nlrp10, Notch2, Npc2, Nxt2, Olfm1, Ostf1, P2ry6, Paqr7, Pgam1, Pilra, Pilrb1, Pira13, Pira2, Pirb, Pld4, Plekha1, Plekhm1, Plekhm3,
Plekho2, Plin3, Plod3, Plp2, Plxnb2, Plxnd1, Ppp2r5a, Prdx5, Prkcd, Prss16, Pstpip2, Tep1, Ptgir, Ptpn6, Pycard, Rab5b, Ralb, Rap1gap2, Rap2a, Rasa3, Rassf3, Rgs14, Rhog, Rassf4, Rnf130,
RP24-560O24.2, S100a4, Sat1, Scamp2, Septin9, Sgpl1, Sh2b3, Sh3bgrl3, Sh3bp2, Sh3kbp1, Sirpa, Skap2, Skida1, Slc29a3, Slc35a5, Slc35c1, Slc36a1, Slc66a3, Slc8b1, Slfn2, Snx20, Soat1, Xdh, Sort1, Spg21,
Sptlc2, Stag3, Stard9, Stk10, Stx7, Sulf2, Tent5a, Tet2, Tiam1, Tlr5, Tmem106a, Tmem38b, Tmem43, Tnfrsf1a, Tor1a, Tor4a, Trem2, Trpm2, Twf2, Ubl3, Ugdh, Ugp2, Wipf1, Zbtb7b, Zyx

Down-regulated or lower (250):
Ipo11, Fpgs, 2810025M15Rik, Itga2b, Tom1l1, Atp1b2, Pfkm, Ube2e3, Cep76, Ppp1r9a, Cd59a, F2r, Slc18a2, Pdzk1ip1, Trpv5, Nt5c3, Scml2, Asns, Cracd, Add2, Snx31, Slc16a1, Pole3, Mns1, Paqr9,
Gclm, Cbx6, Ell2, Arvcf, Alkbh8, Or6p1, Myo1d, Rhd, Abcb6, Dach1, Dnaja4, Pabpc4, Golm2, Nipa1, Mylk3, Sptb, Chsy3, Kel, Garem1, Aldh1a1, Glrx5, Slc11a2, Septin8, Pm20d2, Hpn,
Cachd1, Samd14, Acsl6, Tspan8, Il1rl1, Fnbp1l, Ces2g, Tars3, Adcy6, Usp6nl, Ammecr1, Amigo2, Myct1, Klhdc8b, Pde10a, Slc35g1, Pklr, Odc1, Slc39a8, Memo1, Prxl2a, Bex3, Pheta2, Tspo2, Sphk1,
Ranbp17, Nags, Ank1, C1qtnf12, Hemgn, Hars1, Tal1, Ccdc68, Ca2, Carm1, Orc2, Blvrb, Cbr1, Shank3, Cdr2, Ptdss2, E2f4, Hmgb3, Cdc42bpa, Ptpn13, Nedd4, Ppp1r15a, Zfpm1, Hmbs, Abcg2,
Dclk2, Rbm44, Slc43a1, Ache, Ccne1, Tnik, Mex3a, Cad, Trim58, Ssx2ip, Pitpnm2, C1galt1, Agpat4, Txnrd2, Recql4, Slc25a23, Ttc8, Tlcd4, Myh10, Usp24, Trib2, Ica1, Parm1, Rab27b, Gml2,
Lonrf2, Bex4, Adgra3, Xrcc5, Rgs12, Gpc4, Csrp3, Minpp1, Ccdc27, Scrn3, Npas4, Stard10, Ca13, Smo, Atp5if1, Slc38a5, Mical3, Steap3, Ccdc158, Mmrn1, Epdr1, Fam234b, Cap2, Fkbp9, Pgap4,
Ca1, Pla2g4c, Aqp1, Mllt3, Slc35d3, Vwf, Aldh1a7, Gypa, Mpp2, Arhgef12, Msi2, Dnmt3c, Klf1, Sppl2b, Cldn13, Mboat2, Col5a1, Slc22a23, Dcaf12l1, Sh2d4a, Pbx1, Eps8l3, Pitrm1, Mfsd2b, Slc22a3,
Ccdc8, Metap2, Slc25a42, Art4, Lzts2, Hebp1, Mtfr1, Tmem120b, Ugt8a, Epor, Sdsl, Syde2, Prdx2, Ptk2, Adgrl2, Mdga1, Tfrc, Rnf17, Gstm5, Nudt12, Cpox, Acmsd, Nckap1, Nrgn, Prkca,
Prss50, Mmp14, Urod, Pigq, Isg20, Smim1, Nxpe2, Sowaha, St8sia6, Ubac1, Nudt9, Cited4, Plekha5, Grb10, Zfp820, Cttn, Mthfd1, Focad, Ctse, Phf10, Lyplal1, Tspan33, Nadk2, Tfdp2, Tcf3,
Marchf8, Agtr1a, Trpc6, Tjp1, Atp7b, Mpl, Icam4, Ppm1l, Isca1, Tfr2, Pde5a, Dcaf1, Abcg4, Gata1, Plaat3, Ermap, Hdgf, Asb17, Ugcg, Sh3tc2, Traf4, Slc25a21, Acot6, Rhag, Spta1

Gene list: Generated Np23 Nhd13 Transgenes GSE137674 1
Study: GSE137674
